Organism: Homo sapiens
Source: Harmonizome dataset NIBR DRUG-seq U2OS MoA Box Gene Expression Profiles
Set type: drug perturbation
Association: gene-drug perturbation associations by differential expression of gene following drug perturbation
Measurement: gene expression by RNA-seq

Increased expression (7):
C19orf33, RPS28, GNAS, ELOB, CDC20, BLVRB, RSL1D1

Decreased expression (1):
MRPS35

Gene set: BD-36-VB52_0.01uM
Dose=0.01uM, Galeterone, Cytochrome P450 CYP17 (17alpha-Hydroxylase/C17-20 Lyase) Inhibitors;Androgen Receptor Antagonists targeting AR, CYP17A1 (Novartis, 11188409)
Link: https://pubchem.ncbi.nlm.nih.gov/compound/11188409
